Organism: Rattus norvegicus
Source: Enrichr library DrugMatrix
Set type: genes differentially expressed in rat or human cells and tissues after a compound
Resource: https://ntp.niehs.nih.gov/drugmatrix/

Up-regulated or higher (353):
Acadl Acadm Acads Acat1 Acot13 Acsl1 Actr10 Adamts1 Adprhl1 Afg3l2 Aifm1 Akr1c14 Akt2 Alas1 Aldh6a1 Anapc5 Ankrd10 Ankrd13c Ap1s2 Apoo Arcn1 Arf4 Arf5 Arl2bp Arl6ip5
Arl8b Atf3 Atp5f1a Atp5f1d Atp5mc1 Atp5mf Atp6v1f Bag1 Bckdhb Btbd1 Btbd10 Btf3 Btg2 Bzw2 C1h19orf12 C7h8orf82 Cabcoco1 Camk1 Canx Carhsp1 Casq2 Cav1 Cav3 Cavin1 Ccdc141
Ccn2 Ccni Cd74 Cdadc1 Cdc42ep3 Cdc50a Cdk1 Cept1 Cert1 Cfl1 Chchd3 Chpt1 Chtopl1 Cidea Ckm Cltc Col4a1 Cops2 Cops6 Coq3 Cox5a Cox6a2 Cox7a2l Cox8b Cpt1b
Creld1 Cryab Cs Csrp1 Ctla2a Ctnnal1 Ctsh Cxxc5 Cycs Decr1 Dennd5a Depp1 Dhrs7c Dlat Dnaaf9 Dnaja2 Dnajc8 Dnajc9 Dstn Dusp11 Dyrk2 Eef2 Efr3a Ei24 Eif3h
Eif4g2 Emc10 Etfb Fabp4 Fam162a Fgf9 Fitm1 Fos Fth1 Fundc1 Fxr2 Fyttd1 G0s2 Gclm Gdi2 Gja1 Glul Golga7 Grpel1 H2ax Hadh Hdip1 Hhatl Hibadh Hnrnpk
Hp1bp3 Hprt1 Hrc Hspa8 Hspb7 Hspb8 Hspe1 Htra3 Icam1 Idh3a Ifrd1 Igfbp5 Inpp5a Itgb1 Kank1 Kat2b Kcna2 Kcnj8 Kdelr1 Kdelr2 Kiaa1191 Klc1 Kpna3 Lamb1 Lamb2
Lamp1 Lamtor2 Ldaf1 Ldb3 Ldhal1 Ldhb Lmcd1 LOC100910558 LOC100910973 LOC120102456 LOC685548 LOC690109 Lrrc4b Luc7l2 Marchf6 Mdh1 Mdh2 Me3 Mfn2 Mgp Mier1 Mif Mlycd Mpc1 Mpnd
Mrpl16 Mrpl17 Mrpl21 Mrpl27 Mrpl43 Mrpl53 Mrps12 Mrps15 Mrps27 Mrps30 Msl3 Mtx2 Mxd4 Myadm Mybpc3 Myl3 Napg Ndrg4 Ndufa10l1 Ndufa5 Ndufb10 Ndufb5 Ndufb7 Ndufs2 Ndufs6
Ndufv2 Nek9 Nexn Nfe2l1 Nfib Nisch Nme2 Nnt Nomo1 Nptn Nrep Nudt4 Nudt7 Pabir1 Pacc1 Pacsin2 Park7 Pcbp1 Pde4dip Pdk2 Pdk4 Pdlim4 Per1 Perp Pfdn2
Phb2 Pitrm1 Plaat3 Pnrc1 Pofut2 Polr2f Pop5 Ppfibp1 Ppm1a Ppp1r3c Ppp2ca Prkar1a Psma2 Psma4 Psmb4 Psmd2 Ptcd3 Ptpn11 Pxmp2 Pxmp4 Pyroxd2 Rab11b Rab21 Rab28 Rab5if
Rack1 Rbis Rbm39 Rcan2 Retsat RGD1561117 RGD1563521 Rmdn1 Rnase4 Rnasek Rnf10 Rpl10a Rpl12 Rpl23 Rpl29 Rpl6 Rps19 Rps20 Rps6 Rps8 Rpsa Rreb1 Rrm1 Rufy1 Scn1b
Scn7a Scp2 Sdf4 Selenof Selenoh Selenow Septin9 Serbp1 Sf3b3 Slc30a9 Slc35f5 Slc4a1ap Slco2b1 Smap2 Snrpb Snrpel1 Sod2 Son Sorbs1 Spop Ssr2 Ssr3 Stard7 Stau2 Stmn1
Stn1 Sypl1 Tagln Tarbp2 Tbca Tceal8 Tfam Tfrc Tgoln2 Timm10 Timm13 Timm8a1 Tm9sf2 Tmcc2 Tmed2 Tmem11 Tmem14c Tmem184c Tmem65 Tmod1 Tmod3 Tnni3 Tnni3k Tpm1 Tppp3
Trappc13 Trim35 Tsc22d4 Tsen34 Tspan12 Ttc13 Txlnb Txn1 Txndc12 Txnip Uba2 Ube2g1 Ube2j2 Ugp2 Uqcrh Urod Vdac2 Vdac3 Vegfa Wdr1 Wsb2 Ybx1 Ybx3 Ywhah Zfand6
Zfp36l1 Zfp91 Zmynd8

Down-regulated or lower (246):
Arhgap21, Serpinh1, Eva1b, Prph, Tor1aip1, Araf, Laptm4b, Jup, Polr2c, Abra, Irx4, Fhl2, Ywhag, Wbp2, Psmb3, Tcf4, Mrps5, Gpc1, Mrps35, Actn2, Atp6v1c1, Pcca, Cyp4b1, Mbd3, Banf1,
Ddc, Cd36, Glod5, Adra1b, Pttg1ip, Faap24, Grk2, Gfm1, Csde1, Rarres2, Mmp2, Adora1, Ypel3, Slc38a2, Pkig, Atp5mc2, Slc25a3, Isg20l1, Dst, Obscn, Rps15, Mrps24, Ppp1r18, Bsg, Lgals3bp,
Ibsp, Psme1, Alpk3, Uqcrc2, Tmem38a, Fhl1, Pgam1, Vtn, Fech, Rbpms2, Eln, Cisd1, Abhd18, Zeb1, Septin2, Dcps, Ctdsp1, Cspg4, Popdc2, Mag, Mrfap1, Alas2, Pts, Naxe, C17h6orf62-ps1,
Tubb4b, Eif2s1, Pgap6, Apoe, Gpx3, Slc25a4, Gda, Id1, Washc3, Rasa1, Hrg, Coq10a, Cdk11bl1, Pecr, Rpl39, Rere, Mrps23, Rexo2, R3hcc1, Arl1, Atp5f1c, Mmp14, Chst10, Raly, Hopx,
Clu, Fcf1, Mtch2, Golga4, Nlgn2, Baat, Gstp1, Trnt1, Map2k1, Tmed9, S100a1, Clpp, Tacr1, Sert1, Ndufb8, Rasl10b, Eef1b2, Coq7, Mypn, Gmfg, Ryk, Atp5po, Rrad, Chd4, Mcee,
Ndufb11, Iars1, Hnrnpa1, Gadd45a, Acta1, Ap2m1, Ppp1r14c, Pfdn1, Srsf5, Lmod2, Ppa1, Slc6a18, Rnf114, Phldb1, Ndufaf8, Tmem50b, Cavin3, Dlc1, Ciapin1, C1qbp, Cep85, Dus1l, Cops4, Napa, Sh3bgr,
Foxa3, Cggbp1, Papss1, Rheb, Hspb6, Plekhg5, Trak2, Sdhb, Rps3a, Tle5, Atp5pb, Penk, Eif5, Prdx2, Snw1, Vim, Itm2c, Puf60, Abcf1, Coa5, Adam15, Adamtsl4, Smad5, Asic3, Klf9,
Ldha, Tns1, Ntmt1, Arid2, Bach1, Cdv3l1, Ccnd2, Khk, Mrpl28, Dab2ip, Gemin2, Psmb7, Id3, Lamtor1, Kmt2b, Iqsec2, Tln1, Nedd4, Rras2, Derl1, Cops9, Tsc2, Sar1b, Trim72, Cbx6,
Pitpnb, Kgd4, Sfr1, Gatad2b, Ddx6, Furin, Ube2f, Psmd11, LOC100125365, Uso1, Plec, Sptbn1, Plpp3, RGD1561181, Akr1a1, Itgb1bp2, Idh3g, Ptpra, Igfbp6, Snx3, Usp2, Mfap5, Cdc42, Tmem50a, Kansl2,
Agrn, Cpd, Lman1, Acadvl, Pcmtd2, Pcsk6, Ahdc1, Dek, Shank3, Mylk3, Ivns1abp, Hmga2, Sf3b2, Inhbe, Rpl10, Fh, Plcg1, Ddit4l, Ramp2, Cd63, Dsp

Set: Ebastine-2 mg/kg in Water-Rat-Heart-3d
